Organism: Homo sapiens
Source: Enrichr library MCF7 Perturbations from GEO
Set type: genes differentially expressed in MCF7 cells after a perturbation
Resource: http://www.ncbi.nlm.nih.gov/geo/

Up-regulated or higher (334):
INO80E, DNAJA1, STRA13, CCDC92, YTHDF1, PRMT1, JPT1, SLC38A2, R3HDM4, IARS1, DUSP5, ASS1, TNFRSF21, HSPA1B, TOP1, ERRFI1, SEM1, WDR1, UBE2S, ZNF410, FASN, ARPC5L, STC2, TUBB4B, PFKP,
CSNK2B, SLC12A2, SEMA3C, CLK2, MRPL49, EMC6, GARS1, MYL12B, DUSP4, GATA3, SRP19, LXN, SH3BGRL3, EIF3CL, NME1, CIAO2B, BANF1, NOP58, YWHAZ, TUBA1B, TXNDC5, RCC2, RHOD, CAPN8, EEF1A1P9,
TAX1BP3, PNPT1, SLC3A2, PPP1R15B, ATP5MK, TOMM40, PTDSS1, DKC1, PPP2CA, CYTOR, ARCN1, HARS1, MAP3K1, SMIM15, MTHFD2, PTBP1, BMP7, CRELD2, TFRC, OXTR, HYOU1, TNFRSF12A, DDX21, SDCBP, NDUFA12,
PCK2, AKT1, LYSMD2, MT-CO2, ASNS, TUBB, NME4, MEA1, RPF2, GNB2, PFDN2, STIP1, ATP1B1, MARCKSL1, SPATA2L, NARS1, ISG15, KRT80, MRPL3, ANXA2, VMP1, UBC, JTB, CEBPB, TERF2IP,
SCD, LOC100509764, ACTR3, TUBA1C, GCSHP5, PRMT6, BZW2, YBX1, NPM1, HPCAL1, XRCC6, STUB1, PLK2, CORO1A, PYGB, CCND1, FLNA, KRT81, SPATA24, TMA7, PSMG3, AZIN1, SACK1H, PPME1, CERS2,
RPS26, SNRPD3, GTF3C6, PSMB3, CSRP1, CELSR2, NBPF10, KARS1, MRGBP, EIF4A1, PIP4K2C, DDX39A, IER3, AREG, GTF3A, C1QBP, DHCR24, HIF1A, LSR, PEDS1, KIAA1191, MRPL32, ARMCX6, BZW1, HEBP2,
SET, C19orf53, CORO1C, FLOT1, NMD3, FAU, GAPDH, HERC2P9, ZC3H11A, MYADM, TOMM5, PSMC5, BUB3, MRFAP1, NELFCD, KRT18, SNRPB, MSMO1, MAPRE1, CBX4, SLC7A5, DYNLL1, HNRNPAB, MIR21, RASD1,
DDIT4, THOC3, EDF1, SELENOW, IMP4, RPL24, NRCAM, DBI, KRT19, G6PD, ZMPSTE24, CORO1B, IER5, AQP3, S100A11, CCT5, HMGN1, HNRNPK, ABAT, LDHA, RPS6KB1, RPL7L1, POLR2G, CMC2, NOP10,
TRMT112, KRT8, PTRH2, JARID2, PAK4, MAPK6, LURAP1L, UBE2N, PHLDA2, GNPNAT1, ACTG1, SFN, FUT8, CRABP2, LOXL1, CALM1, PSMC2, ENOPH1, CAPZB, EIF4H, MARS1, AARS1, MRPL18, SRSF1, PLOD3,
SKA2, HSPH1, S100A14, DYNLT3, MNX1, DSCR8, ADRM1, HSP90AB1, TIMCC, TMEM167B, PPIA, H1-0, RAB8A, STAU1, CHSY1, SF3B4, DANCR, PSME2, PRKAR1A, TCERG1, LONRF2, CCT8, RUSC1, WSB2, PKM,
PSMD14, BOLA2, NAA20, UBE2C, RBMS1, ID1, S100A16, SEPHS2, ZYX, SNHG1, PRDX1, ACTB, ACTN1, KPNB1, PEDS1-UBE2V1, SLC4A2, CAP1, PEA15, XPOT, SRM, MYH9, SPDEF, DKK1, RAB10, DHCR7,
RPL4, PIAS3, TUBB3, DDIT3, SRSF2, HMGB1, GRB2, RND3, CYCS, ZNF706, RPL22L1, SLC39A4, TUBB6, NRAS, EEF1A2, CHAC1, RAD23B, DUS1L, ZFP36, YARS1, IER2, PFN1, COX4I1, CCT3, SLIRP,
CCT6A, ZCCHC8, ATF4, CDK2AP1, MAL2, GLO1, KCTD13, ATP5MG, CACNG4, GDI1, PSMD12, SNRPF, ATP5F1C, RPSA, ARF3, AHSA1, YWHAG, TUBG1, HSPE1, GCH1, STMN3, PABPC4, GTF3C1, GNA13, CCT2,
MCM6, NBPF15, S100A10, TSPAN13, CFL1, LUZP6, SERPINH1, PPP4C, ARF4

Down-regulated or lower (266):
ADI1, EEF2, RPL39, H4C3, XBP1, MT-ND4, PRDX4, COX6C, TBCA, COX7C, H2BC21, H3-3B, KLHDC2, RPS3A, ATP6V0D1, EIF3L, HSPA8, RPS20, H2BC12L, H3P6, ERP29, UQCRFS1, RPL27, BAMBI, DPM1,
RPL31, RHOBTB3, SLC35E2B, C6orf141, TACSTD2, SURF1, RPS29, MORF4L1, SLC2A10, H3C10, AGR2, SGCG, CMBL, MALAT1, GSTM3, RNASEK, TPBG, FXYD3, SCUBE2, FBP1, CD55, SLC25A6, PTPRO, UBA52, H2AC25,
WASHC2C, QARS, RPS5, RPL41, NME1-NME2, HMGN2, OST4, EOLA1, IGFBP4, CEP15, RPS21, H2BC12, CLN3, RRM1, EAPP, RPS27A, COX7A2, BNIP3L, H2BC9, MAGED2, CCNI, ISCU, BLVRB, DDX5, YPEL3,
SNRPD2, NOP53, RPS11, RPL34, ERH, HINT1, SLC24A3, CCNG1, DHX40, SERINC1, BCAS2, LOC100506847, UQCRH, PABPC3, TMEM14C, ATP5PF, BCAS3, ZNF91, SDHA, PSMA7, RPL28, RPL7, AGR3, BACC1, RPL35,
PIGP, RPS12, RPN2, PPT1, DYNC1I2, COX5A, TMSB4X, MCCC1, GFRA1, RPS9, NHP2, EFHD1, RPL30, NRIP1, RPL21, PDPR, CREG1, RPS25, NDUFB11, MT-ATP6, RPL23, ARMCX1, PRR11, RPA3, PAIP2,
MRPL33, BTG1, NQO1, WWP1, MYL6, SSR4, TFF1, AKR1C3, SPSB3, VAMP8, PSAP, ERBB3, EOLA2, NDUFB5, MAGED1, TMEM59, MDH2, UBB, VPS51, ANP32B, HSPB1, RPL12, ELAPOR1, LOC728825, MT-CO3,
FTH1P5, ANKRD36B, SLC39A6, HMGB2, RPS14P3, GTF2IP1, ZNF721, TMBIM4, ZDHHC20, ETFA, ZFAS1, EIF3E, EPB41L4A-AS1, CST3, GRN, SUMO2, RPL10A, FIS1, TFF3, TATDN1, RPL6, TMEM258, ATOX1, IGBP1, LAPTM4A,
SH3BGRL, RPLP0P6, MSMB, ATRAID, CKS1B, GDPD3, CDK5RAP3, TOMM7, SRSF5, RPL9, H2AZ1, AMZ2, H2AC6, TPT1, CTSD, SLC38A1, MRPL53, TCEAL4, TCF25, RPL26, PRR13, APOD, NACA4P, PRR15L, APEX1,
ATP5F1E, LSM3, SRSF9, MT-ND2, H2BC5, MT-ND3, MCM7, DAD1, LAP3, RPL8, TUBA1A, CALCOCO1, NDUFB9, SUPT4H1, B2M, CTSA, HILPDA, SNHG19, S100P, RPS13, CHCHD2, SPINT2, CD24, RPL13AP6, TSTD1,
DSTN, RPL23A, CD81, FTH1, MLPH, RPL13A, GABARAP, CSDE1, FTL, H1-10, RPL27A, H2BC8, PNRC1, BPTF, GABARAPL2, CUTA, PARK7, RPS27, TALDO1, COXFA4, TMBIM6, ATOSA, RPL32, NSA2, RPS8,
GLA, CLDN3, RPS23, PPM1D, RHOA, ITM2B, RPL11, DSP, SDHAP1, HACD3, RPS3, MUC1, H2AC19, CD63, RPS16, UFC1

Set: heregulin GSE57547 mcf7:191
Study: GSE57547
